# 4-HQN

Organism: Homo sapiens
Source: Enrichr library LINCS L1000 Chem Pert Consensus Sigs
Set type: genes differentially expressed after treatment with a drug or compound
Resource: https://maayanlab.cloud/sigcom-lincs/#/Download

Up-regulated or higher (245):
RAB14, TMEM164, GLUL, BAG3, CYP51A1, NDRG2, NTRK2, DPYSL3, TNC, SPTBN1, ISL1, CDC42EP4, FCGBP, EXOSC2, NES, WDR43, PTHLH, SET, PDLIM4, LTF, AZGP1, PARP8, PRKAR2B, CFHR2, SOX9,
PRKCA, TF, HSD17B6, NUSAP1, CYP4B1, TCN1, LSM5, RAD51AP1, AOX1, HEATR1, PBX3, ADH1B, DCUN1D4, SLBP, DNMT3B, CENPE, HP, HHEX, ENC1, KDM5A, MAN2A1, NFIB, MSMB, FGF13, ATP8B4,
PIP, GATM, SLC5A6, PLIN1, CDC42EP3, PODXL, EML4, HBB, TRIB2, SLC75A1, CFD, YBX3, LPL, SLC4A4, MARCKS, GNA14, ARPC5L, EDEM3, GPM6B, ADIPOQ, OLFM4, UBR7, FGFR3, SUCLG2, SNAI2,
RTN2, KIF14, QDPR, RNASE2, SCGB2A2, FMO2, EPB41L4B, UNG, FBXW2, LRIG1, IRS2, VCL, RNASE3, AQP1, FGR, HSD11B1, SETD6, NUAK1, CLDN8, CTSG, ETV1, CRABP1, CYP1B1, ADGRL2, HNMT,
SLC6A14, DTL, EXPH5, LGALS1, NBPF10, MMP12, AQP3, SLC9A6, NKX3-1, GLIPR1, SH3BP4, ZNF264, HELLS, NANOG, ASAP1, CSRP2, TMEM158, RRM2, ZBTB18, RHOBTB3, DUT, MAP3K5, TATDN2, ELF5, CRYBG1,
SLC25A37, STUB1, AK4, S100A8, HSPA1A, CEACAM6, SRSF1, DBF4, STOM, ARAP2, ATAD2, MBNL1, EIF5A, PKP2, PUS7, HAUS3, STEAP3, TOR1A, SLC16A2, CD36, CNN3, KCTD12, MXRA7, MEIS1, PDPK1,
DHDDS, ANP32E, TRMT2B, RRM1, RET, DUSP3, ZWINT, MAF, BRIP1, CES1, ETS1, NAA15, SEMA6A, ITGA7, TRIM14, ANOS1, ACSL1, MCM6, GAS1, FHL1, SLC15A2, ATP8B1, PPIG, ZNF652, RBBP5,
NUCKS1, IFRD2, PKIA, NPIPB3, GABRP, G0S2, EPHA4, PARM1, DNAJA3, SCD5, NET1, APOC2, RND3, PDIA3, EFNB2, LEPR, ASPM, PLEKHA5, F5, CLU, RBM8A, SERPINA3, CASP2, ARG1, CXCL8,
ACTN1, FABP4, TYRP1, NFATC3, PROM1, TAGLN, ARL4A, ID4, SSX2IP, PTGER4, LYN, NR2F2, ACKR3, PCNA, NAV2, CCL19, MYBPC1, CHD7, SIKE1, FEN1, CRISP3, AZU1, ADCY9, PRPF40A, GOLGA8A,
P2RX5, FERMT2, ERAP1, S100A9, ZCCHC2, KDM3A, CHRDL1, RXYLT1, TMC5, BASP1, DHFR, PRC1, TARP, ADRB2, LYST, DUSP6, KRT23, HMGA2, F3, CLC

Down-regulated or lower (242):
S100A4, ARFGAP1, RBM42, GLS, PSAT1, RRAD, PNKP, GYPC, MAGEA6, MZB1, PRPF6, ITPR3, IGLL1, PSMA6, COLEC12, BCHE, DSP, ST18, DUSP22, TRIB3, EPN2, MET, HMG20B, PIEZO2, POLD4,
HMOX1, BAX, CASP10, BCL2L1, TAX1BP3, CIAO2B, JUP, SESN1, SUGCT, IPO13, PNRC1, VAMP5, SLC1A5, CXCL11, MAGEA4, PPP1R15A, RNF19B, OLFML3, TBCB, RHCG, ADAMTS1, SLC19A2, DDX10, PKIG, CALR,
AREG, IFIT1, IGFBP6, RHOT1, EHD3, PLXNB2, GPRC5A, TSC22D1, TSG101, GLRX, PRAME, CLDN7, GDF15, RETREG1, CNPY3, CD74, ANXA4, BLVRB, ACADVL, RABAC1, SLC7A7, RCAN2, MAGEA12, DHRS2, KRT8,
CRCT1, JCHAIN, POLR2I, C5AR1, NEDD9, CXCL10, CBS, NVL, ARL3, GSTT1, IFI35, ATF4, FGGY, ESR1, SNAP25, XBP1, SLC12A7, PYCR1, AKR1C3, PDGFRA, TNFRSF17, ESM1, CAPNS1, SCNN1A, ECM1,
SLC38A1, TM4SF1, ARG2, NPTX2, WBP2, TP53I3, GSTO1, TAX1BP1, PRDX4, IL15, HLA-DPB1, LRRC15, SGCB, PIEZO1, ISG20, SERPINB9, CDC20, SLC16A4, ECI2, B9D1, DMAC2L, NID2, ATF3, IFT20, CKB,
SQSTM1, PSAP, ASNS, PHYH, ALDH1A1, MYO1D, ZMAT3, ITM2C, POU2AF1, MYCL, CLDN3, LHFPL2, KLK10, E2F2, CD40, COPE, AMIGO2, CHAC1, NQO1, EIF4EBP1, CD55, ID1, SMARCB1, KRT18, DNAJC12,
OSBPL3, RRAGC, SULF1, TNNC1, RGS2, FAM50A, PFN2, CRNN, CD200, NR4A1, IL32, FBXO2, TNFSF4, HOXB2, NFKBIA, ELF3, HERPUD1, SIK1, NR4A2, UBA1, LSP1, ECH1, RTP4, INHBA, HOXB6,
CHMP4A, HOXB7, FDXR, DUSP2, DAPK1, CTH, STC2, AGRN, CDKN2A, SERPINB1, TNIP1, PRKD1, MXRA5, CALCOCO2, CDH19, CDR2L, ERGIC3, BTG2, SYNGR2, WDR45, GCAT, LAGE3, COL9A2, MYRF, SMOX,
CTNND1, THBS2, PXDC1, HMGCL, CDKN1A, MICU1, GMPR, ADA, AKR1A1, MMP11, EEF1A2, UCKL1, MYO6, MAGEA1, BPGM, PKM, CXCL9, IL1R2, TNFRSF10B, SOCS3, MAL, EFNA1, NR0B1, AKR1B10, SLC1A1,
TSC22D3, CD99, CYFIP2, TMBIM1, BSG, PLEKHM1, CREM, SERPINB6, GPNMB, MDK, GADD45B, PHGDH, PXMP2, MAGEA3, HDAC5, SHMT2, PRUNE2
